Organism: Homo sapiens
Source: CM4AI KOLF21J CRISPRi Gene Perturbation Atlas, Harmonizome

Up-regulated genes (222):
NDRG4 MS4A4A ZNF331 TM4SF19 CASP5 UBE2U TMEM215 IP6K3 HDC MT1M ZNF287 DDX52 TESPA1 PTAFR STT3A BLCAP MS4A4E CHIA CGB3 OR10A2 IAH1 ERAS CTAGE15 RRP12 CACNG5
MPPED2 GLMN OR2L3 SERINC4 KRT222 CH25H PXT1 OR11G2 RSAD2 C8G GALNT5 SYTL4 CFAP141 SHISA8 ENTPD8 KRABD1 GNGT1 C1GALT1C1 GCSAM ADCY6 ITGB3 PRR35 CLRN1 CLDN2 MBLAC1
HKDC1 SLC38A3 OLIG3 BHLHA15 DPEP1 NPIPB8 NLRP7 CEACAM20 DUSP13B MED15 SNAI1 ALDH3B1 H2AC1 MMP28 SPINK13 CADPS2 MUC13 KIAA1755 TAL2 KCNH3 CAPSL SGK2 ZNF251 NT5C1A ACSM4
TMEM40 WFDC8 NR1H2 KLHDC1 UMOD LURAP1L FOLR1 EGR2 MS4A12 CD300A EMP2 KLHL35 CLDN14 GHRH DBP RTP3 DHX40 ADAM7 HMMR TCEAL8 ZC3H11C TGM6 AKAIN1 CAPS PLA2G2C
CPED1 REPIN1 CLEC19A RNF112 PLA2G4E TSPAN10 UNC93A SLC46A3 PLXNA2 UAP1L1 ADIPOQ ABCC9 GOLGA8T MAGEC3 LRRD1 ARL4C SPMIP9 FAM90A11 FABP1 OCM2 ADGRD1 TEX48 ABCC11 TRIM7 TECPR1
LGALS4 SP6 ASB4 KLK6 CDS1 UGT1A8 TREH AREG LOC128125816 GPR12 FAM187B RHOV CD160 FCER2 HOPX VGLL4 PCDHGB4 MAEA ZPLD1 MORC1 HCRTR2 SLC26A4 PTPN7 MAFG XK
ROPN1 HSD17B13 DOCK9 DEFB131A ESF1 CFHR3 EPOR FSHR VMO1 TPPP3 PNLIPRP1 TCERG1L ERICH6 TNFRSF4 P3H1 H2BC1 APOBEC4 CMPK2 CD38 SDR9C7 MATN4 SCGB3A1 CGB2 DOCK1 GINM1
EPB42 NKX6-2 TAS2R43 SLCO1C1 IL2RA OR2A1 FAM25A MARCHF2 GOLGA8K SLC39A4 XKR7 SLCO3A1 MDFIC2 DNAH2 NWD2 MAB21L2 ICAM5 ZBTB8B TRIM21 NTHL1 GRK1 THEMIS UPK1B C3 ROM1
HRH1 SPECC1L AMIGO3 SMIM45 FAM216B ADAMTSL5 NUDCD1 PLA2G5 BMP8B ATP13A5 VSTM1 IRX1 SLC30A8 SYT15B TBXA2R HDDC2 GOLGA6L4 DTX1 EPO FBXL22 MGAT4C PADI1

Silenced gene: ZNF625
